Organism: Mus musculus
Source: Enrichr library Gene Perturbations from GEO
Set type: genes differentially expressed after knockdown, knockout, mutation or overexpression of the named gene
Resource: http://www.ncbi.nlm.nih.gov/geo/

Up-regulated or higher (278):
Vdac2, Zdhhc8, Gars1, Lypla2, Ccnd1, Kif1a, Anxa2, St6gal1, Psmb2, Mt1, Cyp7b1, Plp1, Ubl5, Esam, Uqcrc2, Fez1, Mal, Puf60, H2-DMb2, Ntn5, Pcbp1, Cd81, Lrrc75a, Elovl1, Zyx,
Zfand3, Atxn2, Sort1, Aebp1, Dag1, Tdrd7, Cd9, Mmp15, Spcs1, Gal3st1, Rnf181, Rnaset2b, Adipor1, Fa2h, Rpl38, Pdgfa, 2310022B05Rik, Rps29, Lgals3bp, Cd59a, Tmbim6, Rps8, Mif, Ifitm1, Gabarap,
Mag, Dad1, B3GNT1, Arpc3, Fkbp4, Nupr1, Arl6ip1, Mast2, Ppm1l, Rpn2, Ppp2ca, Sox10, Atf4, Ubb, Col4a2, Ckb, Plpp1, Mmp2, Rps26, Emc10, Gspt1, Sema5a, Hspa9, Col5a1, B2m,
Fermt2, Gbp3, Psat1, Glg1, Rpl36al, Rab2a, Actb, Enpp5, Isg15, Itprid2, Agrn, Timp3, Hspg2, Spp1, Atp5f1b, Phlda3, Rnpepl1, Eif4h, Tbc1d22a, Cd151, H2bc7, Ctnna1, Dctn2, Arl8a, Pgp,
Plekhg2, Rhbdf1, Lrp10, Ifi27, Ca3, Rps4x, Degs1, Dclk3, Ubg, Vps28, Niban2, App, Mlip, Odc1, Tubb4b, Anxa3, Usp18, Hnrnpc, Atp6ap2, H1f2, Fscn1, Col1a1, Ppp2r1a, Egr2, Cryab,
Atp1a1, Sccpdh, Chac1, Epdr1, Lmna, Papss1, Grina, Tmed10, Hsp90ab1, Sdk1, Tecr, Psap, Pacs2, Litaf, Ifitm3, Farsb, Aplp2, Fads1, H2-DMa, Rnf130, Phlda1, Arl2, Wsb2, Eif3g, Egfl8,
Ly6a, Spon2, H2bc9, Reln, Hibadh, Col4a1, Ube2l3, Gldn, Klhdc2, Atp6ap1, Cers2, Ddx39b, Ssu72, Tmbim4, Grn, Ly6e, Tab2, Nes, Itm2b, Hspa8, Rpl22, Asns, Eif4ebp1, Prkca, Gapdh,
Hacd3, Cfd, Mrps12, Sparc, Akr1a1, Tuba1b, Slc25a5, Ss18l2, Mfsd2a, Cdkn1a, Mup2, Ech1, Taldo1, Myl6, Atp6v1e1, Mapk8ip1, Pcbp4, Sqstm1, Utp11, Mt3, Rnf44, Tsc2, Emp2, Fam107a, Mthfd2,
Tubb5, Dync1i2, Dhrs1, Ubb-ps, Aif1l, Snx24, Saraf, Ppp2cb, Mup1, Nmt1, Fntb, Clptm1l, Cstb, Tspan17, Nrbp2, Prnp, Gpr37l1, Mpz, Rn18s, H2-D1, Lgals3, Serpinh1, Hbegf, Ypel3, Slc12a2,
Aatk, Mras, Sgcb, Ifit3, Dync1h1, Serpine2, Wbp2, Tagln2, Pmp22, Crlf1, Tspan3, Them5, Dmwd, Pttg1ip, Tuba1a, Rps2, Tiam1, Atp6v0e, Plpp3, Vim, Atp1b3, Asah1, Fkbp1a, Pmp2, Bgn,
Prmt2, Pdrg1, H2-DMb1, Tubb2b, Slc6a8, Hmgn3, Ppp1r18, Ifi27l2a, Sirt2, Lgals1, Amfr, Dhh, Higd2a, Ackr1, Fdps, Clic4, Lox, Mmgt2, Slc44a2, Crip2, Ddah1, Eef1a1, Cd82, Eef1g, Col18a1,
Fxyd6, Lamp1, H2bc11

Down-regulated or lower (321):
Cox14, Spop, Rpl23, Tsc22d3, Purb, Sem1, Camk2n1, Ndn, Irgm1, H2-Eb1, Uaca, Laptm5, Ndufa2, Nudt4, Cops9, Rps25, Fcho2, Erich5, Dnaaf10, Cldn11, Atp5pd, Pdcd4, Lyz1, Cenpb, Tmem242,
Ginm1, Plac9, Dbp, Morf4l1, Fth1, mt-Atp6, Rps16, Fhl1, mt-Nd4, Tnnc1, Apoe, Igfbp5, H2-Aa, Ndrg2, Chchd1, Rpl39, Cox8b, Prkar2b, Ogn, Lrpap1, Ppp1r3c, Rgs10, Gpc3, Pdlim2, Mbnl1,
Atp5mg, Pdha1, Pygl, Ndufa6, Slco2b1, Igf2, Rpl31, Plekhb1, Rps10, Dgat2, Pik3r1, Tcap, Gpx3, Cox17, Dpm3, H3f3b, Rpl26, Ndufa5, Mylpf, Cetn3, Errfi1, S100a13, Il33, Emp1, Cfp,
Arfip1, Rpl32, Sdc2, Cox7a1, Pvalb, Nptn, Lamtor4, Rps21, C2, Coxfa4, Nrep, Ldha, Ramp2, Scd1, Bnip3l, Rpl27a, Pdzph1, Fbxo2, Cdc50a, Rplp1, Nrn1, P4hb, Cdo1, Zfp36l1, Sec61g,
Rps11, Ces1d, Lum, Gpx4, Tmem200b, Gstm2, Hsd3b2, Gm10029, Cox6c, Bhlhe40, Cplx1, Cox7a2l, Rps12, Eif1b, Dynlt3, Tcf4, Rpl3l, Abca8a, H19, Cggbp1, Nenf, Ccn2, Olfml1, C3, Clic6,
Inmt, Rap1b, Cst3, Ildr2, Prelp, Sh3bgrl, Sgk1, Rpl36a, Acly, Rps7, Pgam2, Cox6a2, Fam3c, Uba6, Dbi, Mrpl23, Rarres2, Mbp, Sfxn1, Entpd2, Tnni2, Rps14, Trak2, Tceal9, Ndufa12,
Snx17, Chst1, Tshz3, Tns3, S100a8, Calm3, Rbx1, Evi5, Tppp3, Cyb5a, Ywhab, Anapc13, Sesn1, Gja1, Fis1, Pkia, Olfml3, Me1, Pi16, H2-Ab1, Dcn, Rhbdl2, Cdkn1c, Tax1bp3, Cox4i1,
Mrps18c, Tnnt3, Hbb-bs, Cd74, Scara5, C1qb, Mb, Use1, Sult1a1, Aoc3, Atp5mf, Pfdn2, Rps27l, Ahnak, Ids, mt-Co2, Tmsb4x, Prkacb, Elovl5, Hsd3b7, Naip3l1, Lypd2, Slc6a6, mt-Nd1, Ccpg1,
Rps9, Tmem45b, Rpl34, Pfdn5, Glo1, Tmem256, Hgsnat, Sptssa, Mrps24, Atp2a1, Cavin2, Cpe, Mfap5, Axl, Eno3, Selenow, Ssr4, Acadm, S100a10, Uqcc2, Smim11, Plin4, Mfge8, Kif5c, Ntan1,
Rpl9, Gstz1, Gm7609, Cav1, Sumo1, Hba-a1, Il11ra1, Sar1a, F13a1, Rnu6, Oat, Rps24, Myl2, Rps3, Arpc1a, Cd164, Mbnl2, Ndufb8, Gas6, Mcl1, Slc2a1, Arl1, Scarf2, Gm6988, Zeb1os1,
Uba52, Igfbp4, Medag, Gpc1, Mrc1, Txnip, Polr2l, Nxt2, Tnnt1, Acta2, Rpl41, Acta1, Uqcr11, Uqcrh, Matr3, Atox1, Rplp2, Laptm4a, Selenot, Sumo2, Ncmap, Pgm2, Herpud1, Hspb8, Selenop,
Rpl3, Srsf5, Cavin1, Clec2d, Cygb, 2010004M13Rik, Adipoq, Limch1, Ddn, Bag1, S100a6, Fcgrt, Arhgef3, Aldh6a1, Fstl1, Ndufa1, Prxl2b, Mcee, Csrp1, Ccl11, Syf2, Sspn, Klf9, Gdf10, Tnnc2,
mt-Cytb, Tomm7, Mrps33, Myl3, Pdgfra, Dusp1, Sif1, Myl1, Maged2, Rpl37, Hspb6, Lpl, Ccdc3, Angptl7, Ckm, Pdpn, Alas1, Hbb-bt, Srr, Ddit4, Smdt1

Gene list: Tfam KO mouse GSE44605 sample 2607
Study: GSE44605
